# GSE154081 3 V 2 SILDENAFIL MOUSE

Organism: Mus musculus
Source: Enrichr library RummaGEO DrugPerturbations 2025
Set type: genes differentially expressed after treatment with a drug or compound
Resource: https://rummageo.com/

Up-regulated or higher (31):
- Mafk (Maf bZIP transcription factor K)
- Nol8 (nucleolar protein 8)
- Asb15 (ankyrin repeat and SOCS box-containing 15)
- Rbm24 (RNA binding motif protein 24)
- Angptl4 (angiopoietin-like 4)
- Abra (actin-binding Rho activating protein)
- Ankrd23 (ankyrin repeat domain 23)
- Hbegf (heparin-binding EGF-like growth factor)
- Slc22a4 (solute carrier family 22 (organic cation transporter), member 4)
- Qrich1 (glutamine-rich 1)
- Pde7a (phosphodiesterase 7A)
- Dmxl2 (Dmx-like 2)
- Plscr2 (phospholipid scramblase 2)
- Plxna2 (plexin A2)
- Resf1 (retroelement silencing factor 1)
- Slc6a6 (solute carrier family 6 (neurotransmitter transporter, taurine), member 6)
- Usp28 (ubiquitin specific peptidase 28)
- Sqstm1 (sequestosome 1)
- Fam13a (family with sequence similarity 13, member A)
- Ubr3 (ubiquitin protein ligase E3 component n-recognin 3)
- Fnip2 (folliculin interacting protein 2)
- Slk (STE20-like kinase)
- Nppb (natriuretic peptide type B)
- Cmya5 (cardiomyopathy associated 5)
- Ythdf3 (YTH N6-methyladenosine RNA binding protein 3)
- Xirp1 (xin actin-binding repeat containing 1)
- Acyp2 (acylphosphatase 2, muscle type)
- Synpo2l (synaptopodin 2-like)
- Pfkfb2 (6-phosphofructo-2-kinase/fructose-2,6-biphosphatase 2)
- Zbtb11 (zinc finger and BTB domain containing 11)
- Myh7 (myosin, heavy polypeptide 7, cardiac muscle, beta)

Down-regulated or lower (15):
Dlx6 Cyp1a1 Ttpal Espnl Spon2 Efcab9 Stmn3 Rps4x Fap Pth1r Ccm2l Nr1h3 Eps8l1 Rpl3 Tmem269

Study: GSE154081
